Gene list: neomycin-1383
Species: Homo sapiens
Database: Harmonizome dataset CMAP Signatures of Differentially Expressed Genes for Small Molecules
Set type: small molecule perturbation
Association: gene-small molecule associations by differential expression of gene following small molecule perturbation
Measurement: gene expression by microarray

Increased expression (99):
- ACOT11 (acyl-CoA thioesterase 11)
- AKIP1 (A-kinase interacting protein 1)
- ANKRA2 (ankyrin repeat family A member 2)
- APAF1 (apoptotic peptidase activating factor 1)
- API5 (apoptosis inhibitor 5)
- APPBP2 (amyloid beta precursor protein binding protein 2)
- ARFRP1 (ARF related protein 1)
- ARHGEF12 (Rho guanine nucleotide exchange factor 12)
- BAZ2A (bromodomain adjacent to zinc finger domain 2A)
- BCAT1 (branched chain amino acid transaminase 1)
- BCL7C (BAF chromatin remodeling complex subunit BCL7C)
- BLTP1 (bridge-like lipid transfer protein family member 1)
- BMPR1A (bone morphogenetic protein receptor type 1A)
- BNIP1 (BCL2 interacting protein 1)
- C8orf44 (chromosome 8 putative open reading frame 44)
- CASP2 (caspase 2)
- CASP8 (caspase 8)
- CBX5 (chromobox 5)
- CBY1 (chibby 1, beta catenin antagonist)
- CDK20 (cyclin dependent kinase 20)
- CLCN6 (Cl-/H+ antiporter 6)
- CNNM2 (cyclin and CBS domain divalent metal cation transport mediator 2)
- CUL4A (cullin 4A)
- CYLD (CYLD lysine 63 deubiquitinase)
- DGCR11 (DiGeorge syndrome critical region gene 11)
- DYRK2 (dual specificity tyrosine phosphorylation regulated kinase 2)
- ENPP2 (ectonucleotide pyrophosphatase/phosphodiesterase 2)
- FCGR2C (Fc gamma receptor IIc (gene/pseudogene))
- FPR2 (formyl peptide receptor 2)
- GAP43 (growth associated protein 43)
- GBA1LP (glucosylceramidase beta 1 like, pseudogene)
- GGA2 (golgi associated, gamma adaptin ear containing, ARF binding protein 2)
- GIT1 (GIT ArfGAP 1)
- GP2 (glycoprotein 2)
- GPR107 (G protein-coupled receptor 107)
- GTF3C4 (general transcription factor IIIC subunit 4)
- HINFP (histone H4 transcription factor)
- HUS1 (HUS1 checkpoint clamp component)
- IDH3G (isocitrate dehydrogenase (NAD(+)) 3 non-catalytic subunit gamma)
- IDS (iduronate 2-sulfatase)
- JMJD1C (jumonji domain containing 1C)
- KIF18A (kinesin family member 18A)
- KLHL20 (kelch like family member 20)
- LARP4B (La ribonucleoprotein 4B)
- MACROH2A1 (macroH2A.1 histone)
- MAFB (MAF bZIP transcription factor B)
- MAFF (MAF bZIP transcription factor F)
- MBTD1 (mbt domain containing 1)
- MECP2 (methyl-CpG binding protein 2)
- MED18 (mediator complex subunit 18)
- MYO10 (myosin X)
- NADK (NAD kinase)
- NPFFR1 (neuropeptide FF receptor 1)
- OCRL (OCRL inositol polyphosphate-5-phosphatase)
- OSGIN2 (oxidative stress induced growth inhibitor family member 2)
- P2RX5 (purinergic receptor P2X 5)
- PAN2 (poly(A) specific ribonuclease subunit PAN2)
- PAQR3 (progestin and adipoQ receptor family member 3)
- PDK3 (pyruvate dehydrogenase kinase 3)
- PEX13 (peroxisomal biogenesis factor 13)
- PLCD1 (phospholipase C delta 1)
- PLPPR2 (phospholipid phosphatase related 2)
- POLD4 (DNA polymerase delta 4, accessory subunit)
- POT1 (protection of telomeres 1)
- PRDM13 (PR/SET domain 13)
- PRKAB1 (protein kinase AMP-activated non-catalytic subunit beta 1)
- PTX3 (pentraxin 3)
- QTRT1 (queuine tRNA-ribosyltransferase catalytic subunit 1)
- RANBP1 (RAN binding protein 1)
- RANBP10 (RAN binding protein 10)
- RNF144A (ring finger protein 144A)
- SCD (stearoyl-CoA desaturase)
- SETD2 (SET domain containing 2, histone lysine methyltransferase)
- SIGLEC15 (sialic acid binding Ig like lectin 15)
- SLC25A46 (solute carrier family 25 member 46)
- SLITRK5 (SLIT and NTRK like family member 5)
- STK17B (serine/threonine kinase 17b)
- STX17 (syntaxin 17)
- SYNGR1 (synaptogyrin 1)
- TADA2A (transcriptional adaptor 2A)
- TES (testin LIM domain protein)
- TRAC (T cell receptor alpha constant)
- TRHDE (thyrotropin releasing hormone degrading enzyme)
- TRMO (tRNA methyltransferase O)
- TSSC4 (tumor suppressing subtransferable candidate 4)
- TTC4 (tetratricopeptide repeat domain 4)
- UBE2I (ubiquitin conjugating enzyme E2 I)
- USF2 (upstream transcription factor 2, c-fos interacting)
- USP34 (ubiquitin specific peptidase 34)
- USP46 (ubiquitin specific peptidase 46)
- UTP3 (UTP3 small subunit processome component)
- VAMP4 (vesicle associated membrane protein 4)
- VARS1 (valyl-tRNA synthetase 1)
- VEGFA (vascular endothelial growth factor A)
- VPS13D (vacuolar protein sorting 13 homolog D)
- WHR1 (winged helix repair factor 1)
- YIPF6 (Yip1 domain family member 6)
- ZNF337 (zinc finger protein 337)
- ZNF783 (zinc finger protein 783)

Decreased expression (99):
EDAR, SPATA20, PAK1IP1, EPX, NUBP2, GAA, ACADVL, IL4R, MBOAT2, TCTN2, RBM47, SLC22A14, LSP1, PIGR, KIF5A, MAPK10, PSTPIP1, STN1, GNG10, TOMM22, PARM1, ZBED1, SLC10A1, IL2RB, ZNF394,
NECTIN2, GSTA4, ZDHHC18, TOB1, SNTA1, ZNF14, GRINA, ERCC8, JRKL, SLC9A1, ENTPD6, MFSD11, RBMS3, LILRA6, COPS7B, ASAP1-IT1, PADI1, XAF1, SETD1B, CD151, NSD1, MMP2, SCAMP5, CISD1, ATAD2B,
CNTNAP1, SCN1B, DDIT3, SLC36A1, TLE5, ATP8B1, METTL25B, HAAO, GPR137B, IDO1, DGLUCY, RPS4Y1, STAG3L1, PKN1, SGTA, KCNN4, TESK2, EMD, ALPK1, VPS37B, METRN, SUV39H1, AHR, YY2, NXPH3,
SLN, ADGRA3, GSR, SEC22A, GMPPB, TSC22D1, TMEM109, ATG9A, COX6A2, SUPV3L1, NMB, LANCL2, OR7E156P, WDR5B, ILK, BBC3, ASB13, ACYP2, NRGN, SLC25A38, VPS39, WFS1, KLK1, APOC4
